Organism: Homo sapiens
Source: CM4AI KOLF21J CRISPRi Gene Perturbation Atlas, Harmonizome

Up-regulated genes (232):
ABCC10, ACAN, ACBD5, ACKR1, ADAM20, AGBL4, AGO2, AIPL1, AKAP8, ALOX15B, AMBP, AMER3, AMHR2, APBA1, ARHGAP15, ARSK, BPIFC, C11orf42, C2orf92, C6orf118, C6orf163, CA11, CAPN9, CBY2, CCDC122,
CCNA1, CCNI2, CCNO, CD27, CD6, CDKL4, CELA2B, CEP152, CFAP276, CFAP45, CHIA, CHML, CHTF8, CITED1, CLEC14A, CNN1, CNR2, COL6A5, COMMD4, COX7B2, CPHXL2, CREG1, CYP2W1, DCBLD1, DDX52,
DLL4, DOLK, DSTN, EEPD1, ELOC, ENPP6, ENTHD1, EPB41L3, FABP2, FAM167A, FAM228A, FAM90A11, FATE1, FCGR2A, FCGR3A, FUT1, GARNL3, GASK1B, GATA6, GH1, GNG11, GNGT1, GOLGA8K, GPR17, GPR26,
GPRC5D, GSTT2B, HBG2, HERC2, HERPUD2, HTR2B, ICAM5, IER2, IGFL2, IL17B, IL6, IQSEC2, IRF5, IRF8, IRX5, ITGBL1, JUNB, KCNRG, KLF1, KLHL41, KLK15, KRTAP13-4, LAMB4, LHFPL7, LIPF,
LIPJ, LIPK, LMOD3, LOC124903372, LRRC32, LRRC46, MAGED4, MAGI2, MC5R, MEPE, MGAM, MLN, MMP12, MOBP, MPL, MRPL46, MSANTD5, MTMR9, MTNR1B, NBPF26, NLRP14, NOD2, NPIPA1, NPIPA7, ODAD1,
OLAH, OR10K2, OR2A42, OR56A4, OR56B2, OR9H1, OTOF, OVCH1, P2RX2, PCDHA7, PCDHB13, PCDHB6, PCDHB7, PDILT, PEX13, PEX14, PGA5, PICALM, PIK3C2G, PIWIL1, PLA2G2C, PLCH2, PLGLB2, PMCH, PMP2,
POU3F2, PPDPFL, PRDM1, PRSS21, PSKH2, PXT1, PYHIN1, RAB7B, RAET1E, RFX6, RIMBP2, RIMBP3C, RNASEL, RNF180, RNF223, RNF44, RSAD2, RSPO1, RUVBL1, SCN3A, SERPINB11, SH2D1B, SIX6, SLAMF1, SLC10A6,
SLC15A1, SLC22A16, SLC26A7, SLC27A1, SLC2A5, SLC30A3, SLC38A2, SLC52A1, SLC5A8, SLC60A1, SLFN12, SNAI2, SOS1, SPNS3, STAB1, STRBP, TAS1R1, TBC1D3L, TBX22, TBXT, TCEA3, TCEAL5, TENT5B, TEX38, TGFB3,
THEM6, TMEM35B, TNFRSF6B, TNFSF10, TOP2B, TP53I13, TP53INP2, TRDN, TRIM71, TSHZ1, TSPAN1, TSSK4, TTLL8, TYRO3, UFD1, UGT1A1, UGT1A8, UMODL1, UNC93A, UNK, USP26, VCX3A, VSTM1, WDR18, WNT10B,
YME1L1, ZAN, ZDBF2, ZNF253, ZNF697, ZNF726, ZNF835

Silenced gene: C15orf61
